Leucomalachite-Green
Homo sapiens, Enrichr library LINCS L1000 Chem Pert Consensus Sigs

Set type: genes differentially expressed after treatment with a drug or compound
Resource: https://maayanlab.cloud/sigcom-lincs/#/Download

Up-regulated or higher (243):
EDRF1, FOXG1, MKNK2, GLRX, MXRA5, SPINK1, LRRFIP1, ZBTB18, DDX21, CDKN1B, C1S, NFASC, PLCB1, PBX1, SEC63, TM9SF3, ANO1, PIP, MOXD1, RAB20, ASPN, SLC7A11, FKBP11, MMP11, CEP57,
UPF3A, NNMT, TNFRSF10B, TAGLN, TRIB3, FBLN2, ZMYM2, NUDT11, LMO4, PLTP, TFF1, INHBE, ZNF22, TGIF1, SIRT3, CHI3L1, TRPS1, RRBP1, SNCA, PYCR1, VCAN, FSTL1, GPX2, DEPTOR, HERPUD1,
NT5E, MT1M, CTH, CA2, DDX10, KIF20A, LUM, PLPP2, DPYSL3, SHMT2, DOCK4, RNF130, PLIN2, TBL1X, FGB, IFITM1, MZB1, PHLDA1, POSTN, SERPINB9, GFPT1, XPO7, DUSP22, MFGE8, CXCL14,
PCNA, GNLY, ALDH6A1, FMOD, MT1F, ANXA10, DLGAP5, NAT1, TFF3, STC2, RBBP8, SLC16A1, CYB5R2, LAMB1, ALDH2, MOCOS, NUCKS1, SEPHS1, SLC30A1, ADO, MAN1C1, LOXL1, CHAC1, IGFBP5, SERPING1,
ERAP1, SIK3, FBLN1, TNPO1, GRB10, SLC2A10, PHGDH, ANGEL2, FEZ1, MFHAS1, PTX3, AGTPBP1, KRCC1, MT1G, CBS, XBP1, TUBB6, DNAJB9, GJA1, MFAP5, PAPSS1, ANP32E, ATF4, LRIG1, RPS6KA5,
CLDND1, SERPINA1, UAP1, CYBA, DNM1L, LTF, SH3YL1, TCEA1, CYP39A1, HMGB1, DKK3, MFAP2, CXCL12, JAM3, VTCN1, NAMPT, PXDN, ISLR, ID1, C1R, GLUL, THYN1, HP, ADGRG6, ANKRD11,
FNDC3B, OLFM4, ASNS, TST, CD163, MERTK, BGN, G0S2, MAN2A1, UPF3B, MT1X, ALOX5, RPS4Y1, HOOK1, DDIT3, ESR1, COL5A2, GLG1, EIF5B, RBM34, DCPH1, SCGB2A2, PPP2R5C, CPD, LEFTY1,
PSAT1, ARHGAP26, CDK17, PFKFB3, RASAL1, IQGAP2, DUSP6, CRAT, ISOC1, MTHFD2, PCK2, DNAJB6, PDIA6, LGALS4, PLCB4, TCN1, XPOT, PURA, PPP1R3C, MME, HYOU1, PTCH1, TAF15, PLS3, PPFIA1,
ADD3, TNC, PAMR1, CEP55, EMC2, PDZRN3, CXCL5, TGFBR3, PSIP1, HSD17B2, HEPH, ZDHHC11, SLC39A14, HSPA13, SERPINA3, SLC7A1, COL6A2, GAS7, THBS2, CLEC5A, CXCL2, DACH1, F5, SPARC, GPM6B,
PLAAT3, GABRP, SFRP1, MTERF3, MYBPC1, VWA8, INHBA, LIN28A, HMMR, RHOBTB3, SLC38A1, DLD, HGD, TMEM158, SMOX, HELLS, CXCL3, NDC80

Down-regulated or lower (247):
ABCC4 ABCG2 ABHD11 ACACA ACAT2 ACO2 ACOT9 ADAMDEC1 ADAMTS1 ADGRF5 AHR AKAP12 ALCAM ALDH1A3 ALDOC ANPEP APOBEC3B AQP3 ARHGAP17 ASCL1 ATXN10 BBOX1 BCL7C BNIP3 BPIFA1
CAPN1 CAV2 CCT8 CD83 CDS1 CEACAM6 CHL1 CHST11 CLDN4 CLDN7 CLEC2B CLU COG7 COX7B CPE CRYAB CSTA CTNND1 CX3CR1 CXCL10 CXCL11 CYB5A CYP4B1 CYP51A1 DDT
DHCR24 DHRS9 DLK1 DNAJA1 DNAJB1 DUSP2 EDN1 EFNB2 EMP2 EZR FASN FDPS FGL2 FOLR1 FSCN1 GALNT11 GATA2 GBP1 GDE1 GPC3 GPER1 GPR137B GPRC5A GPRC5C GPSM3
GRB2 GRB7 GRWD1 GSK3B GUCY1B1 HMGCS1 HOXB2 HS3ST1 HSD11B2 HSD17B11 HSPA12A HSPA8 HSPB1 HSPB8 IARS2 IDI1 IER5 IFI44 IFIT1 IL18 INAVA ISG15 ITFG1 ITGA4 ITPR1
JUNB JUP KCTD12 KLF2 KLF4 KLK7 KLK8 KRT81 LAMP3 LAPTM4B LDOC1 LGALS2 LGALS3BP LGALSL LIPA LSS LYPD1 LYPD3 MAFB MALL MAMLD1 MARCKSL1 MATN2 MDK MEIS1
MGAM MICAL3 MICALL1 MID1 MMP10 MRPL40 MS4A4A MSMB MSMO1 MUC1 MVP NDRG3 NDUFAB1 NEFH NET1 NME4 NPIPB3 NRIP1 NVL OBSL1 PAPSS2 PCSK1N PDGFC PDZD2 PHACTR1
PIR PLAC8 PLAT PLXNB2 POLR2H PPFIBP1 PRKCD PRR15L PRSS8 PTGER4 PTPRN2 QPRT RAB11FIP1 RAB6B RAB9A RBM3 REEP1 RGS1 RGS2 RHOC RNASE1 RNASE6 RSL1D1 S100A2 S100A4
S100A7 S100A9 SC5D SFN SFTPA2 SFTPC SGCB SHROOM2 SKAP2 SLC15A2 SLC16A4 SLC17A6 SLC25A1 SLC44A4 SLC4A4 SLCO4C1 SNCG SNX10 SPINT1 SQLE SRGN SST STEAP4 STMN2 STS
SYNPO SYT17 TBC1D9 TBX2 TCF21 TCTA TENT5A TFEC TFPI TFRC TGFB1 THBD TJP2 TLR7 TMC5 TMEM131L TNFAIP3 TNFRSF21 TNFSF10 TOMM34 TOX3 TPM4 TPSAB1 TPSB2 TRAPPC3
TRIB2 TRIM36 TRMT2B TSC22D2 TSPAN3 TSPAN8 TUFM UFD1 UQCRC2 UQCRFS1 VAMP8 VANGL1 WLS WSB2 WT1 YTHDF1 ZG16 ZIC1 ZNF274 ZNF512B ZNF652 ZNF721
